SCARB1
Homo sapiens, Harmonizome dataset CM4AI KOLF21J CRISPRi Gene Perturbation Atlas

scavenger receptor class B, member 1. The protein encoded by this gene is a plasma membrane receptor for high density lipoprotein cholesterol (HDL). The encoded protein mediates cholesterol transfer to and from HDL. In addition, this protein is a receptor for hepatitis C virus glycoprotein E2. Two transcript variants encoding different isoforms have been found for this gene.[provided by RefSeq, Mar 2011] (NCBI Entrez Gene Database, 949)

Set type: gene perturbation
Association: gene-gene perturbation associations by differential expression of gene A following perturbation of gene B
Measurement: gene expression by RNA-seq

Increased expression (195):
ABCB11, SPMIP7, TNFRSF6B, CYP4F12, LTF, C12orf71, IL16, GPR21, GYPB, AMIGO3, GABRA6, GJD2, LILRB5, OLIG1, KCNJ1, CCL5, SKOR1, ADAMTSL5, TMEM217, KCNE2, PAPOLB, DOK7, FAM180A, PNLDC1, NMUR2,
FCMR, MAS1, OR52E5, CPLX3, ARMCX5-GPRASP2, ATOH7, SLC22A8, LRRC63, HNF1B, CRH, GPR85, OR10A2, PLD4, XPNPEP2, HNF4A, PDILT, TAS2R5, SLC22A11, IL12RB1, RAB41, MAP1LC3C, LGALS7B, KLRF2, SLC9A3, TLR1,
MSX2, TMCO2, RNF17, ELF5, EQTN, CASP5, DPEP2, CCR7, SLC35G6, ADIPOQ, FGL1, TRIM10, NANOS3, PPBP, CD19, KLRK1, IGFL2, OR52H1, SAXO3, HAPLN2, OR52N4, PTPN22, TUBB8B, SST, CCDC197,
MUC15, MUC13, SHISA8, PCDHGA4, DNAAF6, TRIM55, PSKH2, TCP11X2, CPA2, SPEM2, GOLGA6D, ITGB2, LY6L, GNG5B, LRRC24, ZNF831, DKK1, KCNA5, DRC5, KRTAP3-1, CLEC1A, TBC1D3I, LINC02268, CIMAP1D, CTSS,
PENK, SPHKAP, MAGED4B, ARL13A, BNIP5, AJM1, FUT6, KRTAP10-4, FGF10, GPBAR1, PRAP1, KCNH3, LRRC31, MAGEA12, CCNO, TAS2R60, GPRC5A, SPRR2A, CACNG3, IGSF22, TMEM52B, ABCA10, FAM25A, CYP2A6, ANKRD63,
SELP, THTPA, OPRK1, HAMP, GNGT2, EREG, DDC, LIMS3, DNAJC22, HSPB9, CYBB, PROP1, PITX2, POM121L2, GJA4, PRRT4, CC2D2B, RNF26, TNFSF9, NPIPA5, SAPCD1, RET, FAM163A, NPIPB15, LRRC32,
APOA1, PYDC1, PGAM2, CLMN, C1orf198, ZNF664-RFLNA, ADNP, RPS7, EFNA2, RHOXF1, KIF5C, METRN, CTPS2, TMEM265, DNAH5, LAPTM4B, DAD1, RIPPLY3, KLK11, ZPLD1, LRRN4CL, TOMM22, SPATA3, CFAP47, SPAG6,
TUT1, ACSL6, CHUK, DCXR, MACROD2, HAO2, RHOB, MRO, MTNAP1, TMBIM4, NDUFA9, MXRA8, HIF1AN, ARF5, TBX19, RBMX2, SDHD, BTG3, MRPS9, SPDYA

Decreased expression (95):
- MYCT1 (MYC target 1)
- CNTNAP4 (contactin associated protein family member 4)
- EBF3 (EBF transcription factor 3)
- GJB3 (gap junction protein beta 3)
- MEI1 (meiotic double-stranded break formation protein 1)
- GPR26 (G protein-coupled receptor 26)
- OR13A1 (olfactory receptor family 13 subfamily A member 1)
- ACSM1 (acyl-CoA synthetase medium chain family member 1)
- PHOX2A (paired like homeobox 2A)
- ACTR3C (actin related protein 3C)
- MUC20 (mucin 20, cell surface associated)
- OR14A16 (olfactory receptor family 14 subfamily A member 16)
- GPNMB (glycoprotein nmb)
- PPP1R3C (protein phosphatase 1 regulatory subunit 3C)
- TSHZ1 (teashirt zinc finger homeobox 1)
- LPA (lipoprotein(a))
- PRSS22 (serine protease 22)
- RASL10A (RAS like family 10 member A)
- GSTT2B (glutathione S-transferase theta 2B)
- TMEM35A (transmembrane protein 35A)
- FCER1G (Fc epsilon receptor Ig)
- IGIP (IgA inducing protein)
- OTOA (otoancorin)
- MLANA (melan-A)
- NPIPB9 (nuclear pore complex interacting protein family member B9)
- RNASEL (ribonuclease L)
- BBS5 (Bardet-Biedl syndrome 5)
- SYT15 (synaptotagmin 15)
- TMPRSS11A (transmembrane serine protease 11A)
- SLCO2A1 (solute carrier organic anion transporter family member 2A1)
- LYL1 (LYL1 basic helix-loop-helix family member)
- BCO1 (beta-carotene oxygenase 1)
- PCDHA7 (protocadherin alpha 7)
- H4C2 (H4 clustered histone 2)
- PI4K2B (phosphatidylinositol 4-kinase type 2 beta)
- SHCBP1 (SHC binding and spindle associated 1)
- PXMP4 (peroxisomal membrane protein 4)
- BTBD10 (BTB domain containing 10)
- MAP3K6 (mitogen-activated protein kinase kinase kinase 6)
- LYST (lysosomal trafficking regulator)
- EMG1 (EMG1 N1-specific pseudouridine methyltransferase)
- MCM2 (minichromosome maintenance complex component 2)
- NPRL2 (NPR2 like, GATOR1 complex subunit)
- HMOX1 (heme oxygenase 1)
- SLC38A6 (solute carrier family 38 member 6)
- CYTIP (cytohesin 1 interacting protein)
- NANS (N-acetylneuraminate synthase)
- LSM12 (LSM12 homolog)
- RUFY1 (RUN and FYVE domain containing 1)
- SPAG1 (sperm associated antigen 1)
- TRAF3IP2 (TRAF3 interacting protein 2)
- RPAP2 (RNA polymerase II associated protein 2)
- PTPRS (protein tyrosine phosphatase receptor type S)
- PRDM10 (PR/SET domain 10)
- CCNYL1 (cyclin Y like 1)
- L3MBTL3 (L3MBTL histone methyl-lysine binding protein 3)
- RAI2 (retinoic acid induced 2)
- ARHGEF7 (Rho guanine nucleotide exchange factor 7)
- NDFIP2 (Nedd4 family interacting protein 2)
- NADK2 (NAD kinase 2, mitochondrial)
- VWF (von Willebrand factor)
- MDM2 (MDM2 proto-oncogene)
- SLC38A9 (solute carrier family 38 member 9)
- PCDHB12 (protocadherin beta 12)
- APOLD1 (apolipoprotein L domain containing 1)
- RAD9B (RAD9 checkpoint clamp component B)
- SGPP2 (sphingosine-1-phosphate phosphatase 2)
- APLP1 (amyloid beta precursor like protein 1)
- ECM1 (extracellular matrix protein 1)
- CACNA1I (calcium voltage-gated channel subunit alpha1 I)
- CA7 (carbonic anhydrase 7)
- NSD2 (nuclear receptor binding SET domain protein 2)
- KIT (KIT proto-oncogene, receptor tyrosine kinase)
- PPP1R9A (protein phosphatase 1 regulatory subunit 9A)
- AFAP1 (actin filament associated protein 1)
- PFDN2 (prefoldin subunit 2)
- TVP23B (trans-golgi network vesicle protein 23 homolog B)
- ARMCX6 (armadillo repeat containing X-linked 6)
- INF2 (inverted formin 2)
- PRR14L (proline rich 14 like)
- DHDH (dihydrodiol dehydrogenase)
- DSG2 (desmoglein 2)
- RNF126 (ring finger protein 126)
- TFPT (TCF3 fusion partner)
- TRIM65 (tripartite motif containing 65)
- RAVER2 (ribonucleoprotein, PTB binding 2)
- BARX1 (BARX homeobox 1)
- CYP2J2 (cytochrome P450 family 2 subfamily J member 2)
- SCARB1 (scavenger receptor class B member 1)
- PKD1 (polycystin 1, transient receptor potential channel interacting)
- TAF1B (TATA-box binding protein associated factor, RNA polymerase I subunit B)
- PIM1 (Pim-1 proto-oncogene, serine/threonine kinase)
- VPS53 (VPS53 subunit of GARP complex)
- GLRX3 (glutaredoxin 3)
- C1orf74 (chromosome 1 open reading frame 74)
